LJP006 MDAMB231 3H-JW-7-24-1-1.11
Homo sapiens, Enrichr library LINCS L1000 Chem Pert

Set type: genes differentially expressed after treatment with a drug or compound
Resource: https://clue.io/

Up-regulated or higher (48):
- ACKR1 (atypical chemokine receptor 1 (Duffy blood group))
- AHNAK2 (AHNAK nucleoprotein 2)
- AMDHD2 (amidohydrolase domain containing 2)
- CCL4 (C-C motif chemokine ligand 4)
- CCNG2 (cyclin G2)
- CD1E (CD1e molecule)
- CRABP2 (cellular retinoic acid binding protein 2)
- CX3CR1 (C-X3-C motif chemokine receptor 1)
- CXCL5 (C-X-C motif chemokine ligand 5)
- DLK1 (delta like non-canonical Notch ligand 1)
- DST (dystonin)
- EMP1 (epithelial membrane protein 1)
- ESR1 (estrogen receptor 1)
- EXOSC4 (exosome component 4)
- FST (follistatin)
- G0S2 (G0/G1 switch 2)
- GADD45B (growth arrest and DNA damage inducible beta)
- GOLGA8A (golgin A8 family member A)
- GPC3 (glypican 3)
- GSTT1 (glutathione S-transferase theta 1)
- HCAR3 (hydroxycarboxylic acid receptor 3)
- HOXA5 (homeobox A5)
- IGF1R (insulin like growth factor 1 receptor)
- IL1A (interleukin 1 alpha)
- IL1B (interleukin 1 beta)
- INSIG1 (insulin induced gene 1)
- IRS1 (insulin receptor substrate 1)
- KRT15 (keratin 15)
- KRT19 (keratin 19)
- LGALS3 (galectin 3)
- MGLL (monoglyceride lipase)
- PAX5 (paired box 5)
- PFKFB3 (6-phosphofructo-2-kinase/fructose-2,6-biphosphatase 3)
- PIK3C2B (phosphatidylinositol-4-phosphate 3-kinase catalytic subunit type 2 beta)
- PLCB1 (phospholipase C beta 1)
- PLLP (plasmolipin)
- PTN (pleiotrophin)
- RAMP1 (receptor activity modifying protein 1)
- RASSF2 (Ras association domain family member 2)
- RPS4Y1 (ribosomal protein S4 Y-linked 1)
- SELENOP (selenoprotein P)
- SEPTIN10 (septin 10)
- SERPINA1 (serpin family A member 1)
- SERPINB2 (serpin family B member 2)
- SLC24A3 (solute carrier family 24 member 3)
- STC2 (stanniocalcin 2)
- TPBG (trophoblast glycoprotein)
- ZSCAN18 (zinc finger and SCAN domain containing 18)

Down-regulated or lower (26):
NVL, IGL, CXCL11, GAL, SLC26A2, SLC26A3, LAPTM4B, DEGS1, PCK1, PLS1, BEX3, MTUS1, CXCL10, MMP12, CEACAM7, CSGALNACT1, CXCL13, EPB41L4B, CNIH4, CXCL9, PDIA5, PLA2G2A, TNPO1, SLC5A6, MAP7,
JCHAIN
